Organism: Homo sapiens
Source: Enrichr library L1000 Kinase and GPCR Perturbations
Set type: genes differentially expressed after knockdown, knockout, mutation or overexpression of the named gene
Resource: https://clue.io/

Up-regulated or higher (300):
TSSC4, CCDC88A, TCP11L1, MED8, CNR2, PARD6A, OSGIN2, WIF1, GPR37L1, NEK1, SIKE1, SIAH1, LOC100287483, ILRUN, DDX42, IDS, PHLPP2, PVR, MAP1A, RMC1, INPP5B, CEBPG, HSPBAP1, PPARD, WDR33,
CGGBP1, C14ORF56, DOK2, LILRB5, CAMTA2, ZFR, MTCH1, CMKLR2, PHF24, DHDDS, ABRAXAS2, CEP152, BTN2A3P, PDAP1, GDI1, AKAP17A, IQCE, BMAL1, HLA-DRB4, ZZEF1, RRP12, HSP90AB1, PI4K2A, IQCK, DKFZP434C153,
AHCYL2, VRK3, CASKIN2, PRKG2, KAT6A, KANSL3, SNX4, BRAF, SLC3A2, SDHAF1, PPARG, IFNA6, MAT2A, ZNF3, WRAP53, PHC2, ATG4A, CARS1, ADTRP, WAPL, NABP1, RRH, ANKRD40, RUNDC3A, GPR27,
ZNF507, MARK2, CD40LG, SBNO1, KMT5A, EIF2B5, TSPO2, RERE, ATF7, AARS1, ZNF419, NTSR2, KALRN, TBX1, ACOT7, ZKSCAN5, LOC100508797, ABL2, PSTPIP1, HMGXB3, SLTM, SP4, PTPN12, JMJD6, TBC1D31,
SZT2, ATAD5, ZNF235, CCDC93, DPY19L1P1, ITPKC, PUF60, PSMC3IP, EML2, MAP3K14, PLA2G10, UBXN1, RUBCN, ZNF460, SLC15A1, SDHB, STRN, SLC1A4, ALOXE3, TBX5, PHF3, CIRSR, HECTD3, ATN1, RFX3,
MRPS18C, ZNF155, FAN1, MTF1, PLPBP, MON1B, GABRA3, TFE3, BTNL3, RPL10, MAP7D1, PRR14L, TGFA, KRTAP4-7, THRA, IGH, TAF1A, VCPIP1, TSC22D3, ZFYVE9, AAGAB, TNR, XPC, OR2H1, KIT,
DDX49, PACC1, CPLANE2, C2orf42, KLC2, WAC, IFRD1, SLC67A1-AS, PRKAR1B, TLR8, BTRC, NSD3, C1orf35, FGD2, QSER1, STX2, KCTD9, DNM2, LONRF3, THUMPD2, DOCK5, CCDC30, GLDC, MUTYH, SLC4A5,
PPP5C, PAK4, CIAO2B, CHRNB4, SNED1, ZNF208, TEX261, SSRP1, EFCAB14, PLCB2, TLR6, S100G, NOL10, GOLGB1, TNFRSF4, KDM4A, MOSPD2, ZMYM6, CD5, CD6, EYA3, AOC2, CD2BP2, ULBP1, MEP1B,
CEACAM6, ARHGEF5, DTNB, CLDN15, RNF8, MATN1, ASCL3, PITPNA, RRP8, HRAS, EDC4, GPR75, KEAP1, HERC3, RTCA, BLTP3B, SRPK2, HERC2P3, LOC157562, MAPK8, PRDM13, MECP2, ELK4, GPATCH1, RNF40,
TAS2R7, KRT9, CIITA, FLJ13224, NR2C2, SLC67A2, MAST2, THPO, TRIM15, ADD2, MGC2752, ARFGEF2, MC5R, SLC6A20, SENP5, DCC, AVL9, BRAP, BAIAP2L2, PRKAG2, CHAT, MCOLN1, RAB30, RNF146, KRT75,
ARHGAP12, BAG4, ZNF586, NFIX, EZH1, GADD45A, IGKV1D-8, DHX34, FAM204A, CACNG5, MRPL4, XIAP, ZNF79, FKBPL, ADCYAP1R1, IFT54, MTMR3, RNF10, KIF5A, GTF2A1, TMPRSS5, DYNC1LI1, SIGLEC8, ZNF614, TUBA4B,
APC2, PDPK1, ATP6V0A1, APC, RGS14, RAPGEF2, SAP30BP, BAZ1B, FSTL4, FAS, PAK1, PSG11, IQCB1, ITPK1, GDAP2, ATXN8OS, CBX2, CCL13, PCYT1A, RPS28, KCNA3, ARHGEF7, ZNF154, HUWE1, RPAIN

Down-regulated or lower (300):
AANAT, ACOT11, ACR, ACRV1, ACTL7B, ADAM30, ADAMTS7, ADGRB1, ADRA1D, AGAP2, AKAP4, ALG12, ALX3, AMHR2, AMN, APOL5, ARMC9, ARPC2, ARR3, ARSB, ARVCF, ASIC2, ASIC4, ATF6, ATF6B,
ATP2B3, ATP4A, ATP5MC2, BCL9, BFSP2, BOK, BRD8, BTD, BTF3, BTG4, C2CD5, C3orf36, C5AR2, CAAP1, CABP2, CACNA1G, CACNA1I, CACNG1, CADM4, CCDC134, CCHCR1, CCIN, CCN1, CCNB1, CCT8L2,
CDC25C, CDKL5, CDKN2A, CEBPE, CHRNB3, COIL, COL19A1, CPSF6, CRX, CRYBA4, CRYGC, CSDC2, CT62, CTAGE1, CYLC1, CYLC2, CYP19A1, CYRIB, DAB1, DCAF4, DELE1, DELEC1, DGKQ, DNAJB12, DRD4,
E2F1, EDRF1, EEF1AKMT2, EIF4G2, ELAC1, EMC1, EPO, ETV3, EXOC7, EXT1, F2RL3, FAABTP, FAM149B1, FAM182B, FAM66D, FAM90A1, FBXL18, FBXO24, FGF8, FKBP6, FNDC8, FNTB, FOXL1, FRAS1, FSTL1,
FUT2, GABRA6, GABRQ, GDNF, GIPR, GJA5, GJA9, GJC2, GLRA1, GNAT1, GPER1, GPR132, GPR135, GPR162, GPR25, GRM1, GRM7, GRTP1, H2AP, HAND2, HDAC6, HFE, HIC1, HNRNPD, HS3ST1,
HTR1D, HTR7P1, IDUA, IFNA10, IFNB1, IKBKB, INSRR, IQGAP1, IRGC, ITFG2, JAK3, JPH2, KCNH4, KCNK7, KCNQ4, KDM4D, KIAA1614, KIFC3, KIR2DL1, KLK13, KLK15, KRT19P2, KRT3, KRT32, KRT37,
KRT83, KRTAP5-9, LARS2, LBX1, LHX5, LIM2, LIMD2, LINC00474, LINC00588, LINC01587, LMTK2, LOC100129648, LOC100131532, LOC100294145, LOC100506571, LOC257152, LOC729164, LRFN3, LRRC3, LTB4R2, MAGEL2, MAML3, MAPK1IP1L, MAPK4, MED16,
MED27, MEGF8, MRPS16, MTMR10, MYF5, NAGLU, NCAPH2, NECTIN1, NPAS1, NPAS3, NPEPPS, NPPA, NPY2R, NPY4R, NSL1, NSUN7, NTN3, NUDT7, NUP93, ODF1, OGFOD3, ONECUT1, OR10H2, OR2J2, OR3A2,
OR7E24, PATZ1, PAX3, PBOV1, PBRM1, PCDHA10, PCDHGA11, PCDHGC3, PCLAF, PDCL, PDHA2, PDIA2, PECR, PGK2, PGM5, PHAF1, PIGC, PIGO, PIK3R2, PLA2G3, POU3F1, POU6F1, PPARA, PPP1R2C, PPY2P,
PRDM11, PREX2, PRSS23, PRUNE1, PSKH1, PVT1, QPCTL, QSOX1, RBMXL2, RBMY2FP, RECQL5, RIPPLY3, RPGRIP1, RPL12, RPL18, RPL27, RPL9, RPLP1, RPS16, RPS29, RS1, RUNX2, SAA3P, SAMD4A, SARDH,
SCN2B, SEC14L4, SEC22A, SFPQ, SHH, SIRT5, SLC12A4, SLC19A4P, SLC24A1, SLC25A23, SLC30A5, SLC6A11, SLC6A7, SMAD6, SMIM2, SOX30, SPAM1, SPPL2B, SRSF1, ST3GAL4, ST8SIA2, TBC1D29P, TCEAL1, TCP11, TES,
TGFB2, TGM1, TMCO1, TONSL, TOP3B, TPT1, TRGV5, TRMT9B, TSSK2, TTLL3, TTTY2, TULP1, TYMS, UCP3, UGGT1, UNC93A, USH2A, VAX2, WDR59, ZBP1, ZNF174, ZNF287, ZNF771, ZNF821, ZSCAN12

Gene list: NR2F2 knockdown 96h HA1E
